BRD-K02708799_GSK-1059615_SKBR3_3_h_0.37_um
Homo sapiens, Harmonizome dataset LINCS L1000 CMAP Signatures of Differentially Expressed Genes for Small Molecules

Set type: small molecule perturbation
Association: gene-small molecule associations by differential expression of gene following small molecule perturbation
Measurement: gene expression by L1000 assay

Increased expression (19):
ADGRG6 ARG1 CD36 DEPP1 EMX2 F2RL1 FABP4 FGFR3 FHL1 GPNMB H1-2 HERC5 HERC6 ISG15 KLHL24 KLK6 LOC100505650 MEF2C STAT1

Decreased expression (34):
- C1QA (complement C1q A chain)
- TFF1 (trefoil factor 1)
- SNAP25 (synaptosome associated protein 25)
- SERPINB5 (serpin family B member 5)
- LGALS1 (galectin 1)
- ALDH1A3 (aldehyde dehydrogenase 1 family member A3)
- JADE2 (jade family PHD finger 2)
- PDLIM4 (PDZ and LIM domain 4)
- PRKAR2B (protein kinase cAMP-dependent type II regulatory subunit beta)
- TOX (thymocyte selection associated high mobility group box)
- CCND2 (cyclin D2)
- MAOA (monoamine oxidase A)
- PTHLH (parathyroid hormone like hormone)
- KRT14 (keratin 14)
- GABRP (gamma-aminobutyric acid type A receptor subunit pi)
- KRT17 (keratin 17)
- PTGDS (prostaglandin D2 synthase)
- TUSC3 (tumor suppressor candidate 3)
- PHLDA1 (pleckstrin homology like domain family A member 1)
- C1orf54 (chromosome 1 open reading frame 54)
- TRIB3 (tribbles pseudokinase 3)
- JUN (Jun proto-oncogene, AP-1 transcription factor subunit)
- PTGER4 (prostaglandin E receptor 4)
- SERPINE2 (serpin family E member 2)
- DCN (decorin)
- COL3A1 (collagen type III alpha 1 chain)
- S100A10 (S100 calcium binding protein A10)
- PTP4A1 (protein tyrosine phosphatase 4A1)
- 1060P11.3
- SCG5 (secretogranin V)
- CHGB (chromogranin B)
- PCSK1 (proprotein convertase subtilisin/kexin type 1)
- LDHB (lactate dehydrogenase B)
- LUM (lumican)
